MAP2K1 CPC002 HA1E 24H:BRD-K06753942-001-06-1:10
Homo sapiens, KEA3, L1000FWD kinase drug targets library

Content: genes that change under drugs that target the kinase (L1000)

Genes (405):
SLC38A1, CP, SNAP25, RBM47, FBP1, BCL2L13, MCFD2, CASP8, SLN, AKAP12, MAGOH, SOX4, TNFSF10, DOCK4, DEFA5, SLC39A14, AKR1C1, ACTN2, ADAM10, NTRK2, KMT5B, CDC25B, BSG, HLA-B, FHL1,
NMI, ENO3, TARDBP, IL18, SORL1, AQP3, ZFPM2, ZNF302, SPTAN1, SLIT2, MSRB1, SLC2A5, ABL1, LCN2, TYRP1, MAGEA12, SPINK2, TMT1A, COQ8A, IFI44L, MAFF, TIMP3, ALCAM, MYL2, TRIB2,
FAM117A, CCL5, LMO2, ASCC3, NUP50, SPATS2L, LGALS3BP, TNC, VWF, DDX21, IFI6, PLSCR3, HBB, SRSF5, RPS11, HLA-F, SF1, AMIGO2, FTH1, MYBPC2, GOLGA8A, NCF4, CASP1, KRCC1, MAP4K4,
BIK, SUPV3L1, ERAP1, NT5DC2, SRSF6, MGP, REG1A, TWIST1, CASP10, TNNI1, TGM2, SMPX, RABGAP1L, RAB25, PPIG, KCTD12, ACVR1, RCAN1, DAAM2, CDCA4, GEM, GLS, PTP4A2, GTPBP4, DLX2,
SIDT2, TFAM, MT1E, BPIFA1, DCT, S100A8, GJA1, ID3, MYL6B, MYOZ2, PPP3CA, DIMT1, MKRN1, DOK5, RNASET2, DCAF6, JPT1, ANGPT2, TIAM1, TSN, SMYD3, CDH6, EFNB2, H4C11, KLHL41,
UBXN4, DDX17, HOPX, FABP5, ACTR2, NRN1, MCAM, GFPT2, HES1, PCK1, EGR2, CYBA, SOX9, CA2, AGPAT5, PDLIM5, MFAP3L, CLGN, NMT2, AMFR, LGALS4, PECAM1, PBLD, CNN3, ACTA1,
PRUNE2, JMJD6, RAMP1, CDKN1B, SRC, ZBTB18, ALDH2, EPHB2, SUV39H1, IGKV1-5, MTMR11, CALML5, SLC24A3, SPARC, FRY, SPOCK2, TRIM2, S100A2, CA12, CD55, ENPP2, TNFRSF21, CSRP3, MARCHF3, LUM,
CKS2, PDGFD, NFIB, CIB1, WSB1, HDDC2, EZR, GAS2L1, TPM3, LEFTY2, KIT, BPGM, PSMB8, HSPA9, MAGEA1, JAG1, CCND1, HOXB2, RGS5, BTN3A2, C3, AKIRIN1, DDHD2, CD44, RRM2,
PHF11, ASS1, CPM, SERPINE2, IGFBP5, NEK7, CUL2, RNF128, MPRIP, FANCI, TSC22D2, CHGB, CBS, DCN, SERPINI1, IGFBP2, SNHG14, RIN2, HS3ST1, KCNN4, AKAP9, TXNIP, TMEM176A, EFEMP1, CD52,
VDAC1, CADM1, DPP4, EDNRB, DARS1, TUFT1, ADAMTS1, PNO1, ELF3, TRIM28, F11R, AKR1C3, CDH2, SYNJ2, CST6, SLC25A12, IFI44, UGCG, MAOB, C2, ZFAND6, GLUL, FADS1, CAP2, LRRC15,
SLC5A3, ALDH3A1, SLC3A1, WT1, JCHAIN, CHN1, ARG1, MAGEA3, ISG15, EEF1D, TMEM63A, CEBPB, GZMA, LRP4, GAS6, CYP1B1, ZMYM4, TNNC1, FXR1, ATF4, CXCL1, ACTN1, SPON2, PSMB9, DPEP1,
IGL, PHKB, HLA-E, CKLF, BTG2, RUFY3, FYB1, MYL1, XIST, HAT1, MID1IP1, PPIF, VSNL1, NEB, RPS6KA2, HSD11B1, GREM1, MYO5C, PCP4, RHOQ, ZBTB16, SERPINF1, ATP11B, CRYAB, TPM4,
TRIM24, COL6A2, DNAJB6, PRKCQ, HPGD, TFF3, MPST, SDC1, PFKFB3, RSRC1, DEGS1, FERMT1, KRT13, WFDC2, CLDN5, PPIB, POSTN, MFAP5, CD24, TGFBR2, RFC3, PALLD, RANBP2, CREB3L2, GALNT3,
HLA-C, COQ10B, GLUD1, BNC2, PPA1, KRT18, EDN3, FOLR1, HLA-G, VASH2, DMAC2L, GCH1, CKM, FKBP4, SCYL3, COL3A1, REL, MAP7, KLF2, KTN1, TNNT1, CNOT4, DES, PHLDA2, HTRA1,
ERAP2, UGT2B28, PDLIM2, SCARB2, CPB1, E2F2, TTN, ST14, MYL11, STC1, AP2B1, SERINC3, NEAT1, SLC7A6, FBXW7, CCN3, TUBB6, IL13RA2, TNNC2, PTPRM, IL1B, IGKC, SLCO4C1, CHL1, CELF2,
TESC, NUP98, FSCN1, FASN, CXCL14, LAMA3, EIF1AY, SNAI2, KRT19, DNAJA3, PTN, MAGEA6, SLC25A14, CD36, MYT1L, IL7R, ENO1, PTP4A1, SPRR3, PIK3R1, SRSF11, ACAT2, MLANA, EIF2S3, PDZK1IP1,
PPP1R3C, ERBIN, LTBP2, SFRP4, GRIA2
